Organism: Homo sapiens
Source: Enrichr library HDSigDB Human 2021
Set type: gene signatures collected for Huntington's disease research
Resource: https://www.hdinhd.org/

Genes (213):
NAGA MCF2L KANSL1 SMCHD1 WASH4P ACTR3B NPTXR SPTAN1 INO80 SPR CLPB PRKRA NOP16 ZFR POLR2A LRRC8B MACROH2A2 EXOSC10 DNAJC10 KCTD12 ILF3 RPL21 CCT7 LRRC8C PMCHL1
NPTX1 WDR70 RPP30 PLCB1 NAV3 PMCH CASKIN1 SLIT1 SYT3 PPM1G AGO2 CDAN1 NHSL3 CHD8 DCAF8 NFRKB FMN1 RPS24 ELAVL1 INTS6 LRRC8A INTS7 SPTBN1 TEX2 HSPA4L
ATXN2 RNF40 FAM120A DOCK11 MACROH2A1 DHX57 MAP3K5 NFX1 RAPGEF2 PREX2 PA2G4 TCERG1 MSN UBAP2L FARSB RBM39 SGPL1 NAA35 COPA NF1 SNX33 USP24 WASH3P DRAP1 RPL4
MTIF2 GABARAPL1 MRRF SH3BP1 SPRED3 SHOC2 HDAC4 ILF2 WRNIP1 PRR12 DNAJC3 ARHGAP23 PSMC3 LSG1 TRMT1L DHX29 STAU1 SPATS2L DDX46 NMT2 MORC2 PITPNM2 THSD7A PCM1 BTF3
EZR TIMM13 LMTK3 WASH6P PLPP3 IWS1 ZC3H15 DYNC1LI1 RPS6KA5 VAPA DDX21 TRIM56 SCN9A FRY DLD WASHC2A TTC7B PHKG1 FAM193A CMTM5 RNPS1 CABLES2 ITPR1 WASHC2C IFT70B
UBR4 WASHC1 FKBP3 RPL3 PMCHL2 UBP1 SMG5 RDX SLC25A11 KCNT1 EPS8 NF2 MOG MPDZ WASH2P DNMT1 PIP5K1C USP39 PSMC6 GABARAPL3 STAU2 GPALPP1 CAVIN2 SERPINE2 EIF3J
FCHO2 NOP2 PLCB3 STK24 SNRPD1 TANC2 ARHGAP5 RPS6KC1 PHIP IFT56 BOP1 CAMSAP3 VCP CARMIL3 MCTS1 PHF10 PRRC2B PRMT5 IQGAP1 SETD1B SEC13 TUB ZSWIM8 ZFX MTMR1
PHKB BTBD10 IFT70A CHD6 GRK5 ACAD10 MIOS CAT EIF5 TMEM121B CDIN1 SEMA7A DZIP3 SYNCRIP RTRAF YTHDC2 TOP3B RPL7A NUFIP2 ATP5IF1 INPP4A RPL31 SLIT2 DENR GRIK2
PHKA1 IFT172 WDR6 KANK4 SYT11 NDUFB6 NAA15 CSNK1A1 SMC5 KCNMA1 STRBP TCP1 EIF5B

Gene list: Hdac4 Interactome In Whole Brain Of Q20 And Q140 HD Mice PMID31040226
Study: PMID:31040226
